Organism: Mus musculus
Source: Enrichr library Gene Perturbations from GEO
Set type: genes differentially expressed after knockdown, knockout, mutation or overexpression of the named gene
Resource: http://www.ncbi.nlm.nih.gov/geo/

Up-regulated or higher (337):
GM19420, Col6a2, Hspa8, Tmsb4x, Gm12481, Grk5, Ubxn1, Slc6a8, LOC630855, Nmrk2, Krt18, Tnfrsf12a, Cst3, Esd, Rplp2, Cfl2, Atxn10, Cryab, Ctsd, Serf2, Synpo2, Sorbs2, Slain2, Actg1, Ppp1r3c,
Mfap5, Dipk2a, Meox1, Col1a1, Hspb2, Bhlhe40, H1f2, Atp6ap1, Ndrg4, Dnaja4, Myom1, Rpl6, Gsta4, Klhl41, Myl1, Rheb, Hnrnpa3, Pon2, Slc38a2, LHFP, H3f3b, H2bc13, Mxra8, Col8a1, Csrp3,
Col5a2, Nexn, Nppb, Ehd4, Islr, Hspb6, Thbs4, Hspb7, Rplp1, Hspa1b, Cox19, Col4a1, Jpt1, Golga4, LOC100044627, Gyg1, Bgn, P4hb, Cpe, Rrad, Rpl3, Hspb1, Egr1, Ipo5, Acta1,
Pakap, Col4a2, Pcbp1, Postn, Rpl38, Maoa, Serpinb6a, Bicc1, Plpp3, Clu, Ppia, Rcan1, Serpinh1, Ndrg2, Kif5b, Msn, Igfbp7, Eif2s3x, Pdk4, Rtn4, Hagh, Thbs1, Myl12a, Rpl18a, Pcyox1,
Xirp1, Tuba1b, Dstn, Ybx3, Myh7, Lars1, Gabarap, Rab11fip5, 1110002E22Rik, Psmd6, Rpl35a, Abra, Pcolce, Rpl18, Malat1, Rpl36a, Nsfl1c, Rps24, Rps15, Igfbp5, Lclat1, Calu, Cd34, Mgp, Cdh2,
Plet1os, Rhoc, Cyb5r3, Kpna3, Micu2, Pam, Bag2, Synpo2l, Psmb5, Gm6788, Rpl32, Pygb, Pabpc4, Chmp1b, Dap, Rpl13a, Spcs3, Lad1, Tspo, Atp1b1, Arln, Slc35f5, Cat, Rps7, Ubc,
Mrfap1, Itgb1, Inppl1, Tnip1, Rpl23a, Sem1, Tbca, Gdi2, Amfr, Des, Cited2, Fam162a, LOC100503055, Myl6, Dynll1, Rps12, Usp28, Rpl35, Col15a1, Esr1, Gstm2, Ldb3, Eef1b2, Sh3bgr, Picalm,
Hbegf, Raph1, Nckap1, Npm1, Pfn1, Comt, Prune2, Star, Sprr1a, Fxyd1, Rpl10a, Pmp22, Lum, Ahnak2, Dsp, Morf4l2, Palld, Pkd2, Gpx3, Fstl1, Emp1, Rps26, Serinc1, Gask1b, Prnp,
Rpl19, Gm10269, Flnc, Rps28, Kcnj14, Baiap2l1, Ndfip1, Mtus1, Rnf115, H3f5, Rps16-ps2, Mettl9, Eif4a1, Dcn, Svil, Gja1, Myo18a, Rplp0, Lamp1, Ptma, Wfs1, Cystm1, Shisa3, Tcp1, Prkar1a,
Tgm2, Glul, Popdc3, Lrrc2, Lyz2, S100a11, Ccn2, Rbp1, Rpl37rt, F2r, Tspan3, Nrap, Rpl4, Psma4, Serpine1, Gm13889, Hexa, Rpl27a, Gm5805, Ube2d3, Enah, Eif3a, Arpc3, Bambi, Park7,
Nppa, Psmd8, Perp, Wnk1, Neat1, Akr1a1, Gsta1, Rhoa, Pdlim5, Fat1, Serpinf1, Psma5, Hsp90aa1, Ltbp4, Rpl10, Ankrd1, Actb, Lmod2, Ppic, Casq1, Anxa5, Hsp90ab1, Lgals1, Map3k20, Lamp2,
Adam9, Sparcl1, Crip1, Gsto1, Actr3, Atosb, Vcp, Clic5, Tuba1a, Pkp2, Otud1, Fhl1, Lyz1, Naa50, Col3a1, Usp47, Rpl22, Lmcd1, Rps23, Wdr1, Rps27a, Ccdc80, Gm13363, Rasl11b, Dync1li2,
Resf1, Myot, Rps5, Serpinb1a, Arl6ip5, Tmbim1, Psenen, Col6a1, Prkab2, Nedd4, Hint1, Ciao2b, Col6a3, Tax1bp3, 2310022B05Rik, Mmp2, Rps11, Ankrd23, Cct2, Smpx, Eef1a1, Kpna2, Serpinb6b, Serpine2, Sqstm1,
BC094435, Gm11847, Col1a2, Rpl13, Itgb5, Tmem144, Rpl7, Sparc, Rpl39, Ipo4, Cilp, Vim

Down-regulated or lower (263):
Pdhb, Ca14, Slc25a4, Rcan2, Cd36, Atp1a1, Ndufc1, Dmpk, Fsd2, Tnni3, Adgrf5, Tle5, Ppm1k, Ccng1, Ckmt2, Nnt, Cpt2, Yipf7, Crip2, Fndc5, Prdx5, Bckdhb, Atp5me, Acadvl, Cox7a1,
Macrod1, B2m, Vdac3, Rps2, Bri3, Adcy6, Acss1, Slc25a11, Lpl, Ces1d, Pdha1, Cs, Aqp1, Hjv, Ndufv2, Atp5f1d, Ndufs3, Eno3, Psme1, Cpt1b, Ndufs6, Gm16374, Hba-a2, Dynll2, Cox4i1,
Coxfa4, Slc25a3, Mid1ip1, Mrpl28, Hibadh, Jph2, Pptc7, Sdha, Mtfp1, Asb11, Acaa2, Egln1, Asb2, Ttll1, Aldh6a1, 1200016E24RIK, Ndufb4, C3, Sord, Myom2, Ldhb, Atp5f1e, Atp5po, Ndufs2, Ndufa1,
Vegfb, Stard7, Herpud1, Ndufv1, Ivd, Hadh, Atp5pf, Ppip5k2, Hopx, Etfdh, H2-L, Acadm, Nampt, Echs1, Gatd3a, Tpt1, Plin5, Tnnt2, Sucla2, Ppargc1a, Gm13430, Cd74, Acadl, Atp5mc1, Akr1b1,
Coq7, Hrc, Mgst3, Ndufa12, Ly6c1, Slc2a4, Fam174b, Actc1, Ndufab1, Gbp10, Pink1, Atp5pd, Tcap, Kcnip2, Fh1, Zbtb16, Hhatl, Ptgds, Mpc2, Pdk2, Cav1, Cox5a, Fth1, Atp5f1c, Gm4076,
Ndufb11, Atp2a2, Cox5b, Dgat2, Plin4, Tuba4a, Ech1, Atp5mc3, Selenbp1, Etfa, Dbp, Atp5f1b, Uqcrc1, Ndufv3, Gstk1, Cycs, Hbb-b1, Sdhb, Amd1, Ndufb8, Atp5pb, Maob, Hspd1, Corin, Cox7a2,
Oxct1, Idh3g, 6720475J19Rik, Lpin1, Ndufa5, Dhrs7c, Epas1, Eef1a2, Mb, Acads, Psap, Cyc1, Apbb1, Ndufs8, Ndufb7, Ckm, Pxmp2, Ndufa3, Alas2, Oaz1, Pln, Cavin2, Gvin1, Pkm, Uqcrfs1,
Rpl3l, Decr1, Pah, Dhrs11, Hadha, E430024C06RIK, Fhl2, Ndufb9, Idh2, Mdh2, Atp5f1a, Uqcrb, Tcp11l2, Uqcr11, Bsg, Atp5mk, Cox6b1, Rhobtb1, Myzap, Mylk4, LOC100505088, Pik3r1, Chchd10, Pfkm, Efnb3,
Gm8225, Prpf19, Cpeb3, Pygm, Slc25a34, Atp5mf, Ndufb10, Rap1gap2, Retreg1, Ndufa9, Ppara, Acat1, Mrpl39, Etfb, Ndufa10, Art3, Tsc22d1, Abcc9, Myl3, Aldoa, Got1, Suclg1, Sdhc, Tecr, Fabp4,
Acta2, Ndufs1, Uqcrc2, Atp5mj, Hadhb, Ndufa8, Eci1, Vdac1, Cox8b, Cish, Tns1, Pgam2, Ogdh, Plin3, Rgs5, Gsn, Doc2g, Uba52, Coq9, Sod2, Acsl1, 3930401B19Rik, Cmya5, Srl, Ano10,
Timp3, Asb10, Phyh, Cox6c, Lrg1, Depp1, Gm4354, Myl2, Myl7, Tnnc1, Ndufa13, Aco2, Ndufs7

Gene list: Map2k3 Selective cardiac induced overexpression of the a constitutively mouse GSE3530 sample 991
Study: GSE3530
